Procainamide (hydrochloride)_LoVo
Homo sapiens, Harmonizome dataset Tahoe Therapeutics Tahoe 100M Perturbation Atlas

Procainamide (hydrochloride) perturbation in LoVo cell line (Tahoe Therapeutics)

Set type: drug perturbation
Association: gene-drug perturbation associations by differential expression of gene following drug perturbation
Measurement: gene expression by RNA-seq

Increased expression (100):
- RPS12 (ribosomal protein S12)
- RPS2 (ribosomal protein S2)
- GOLGA4 (golgin A4)
- RPS6 (ribosomal protein S6)
- HSP90AB1 (heat shock protein 90 alpha family class B member 1)
- RPL21 (ribosomal protein L21)
- RPS8 (ribosomal protein S8)
- VMP1 (vacuole membrane protein 1)
- RNF145 (ring finger protein 145)
- PCBP2 (poly(rC) binding protein 2)
- RPL17-C18orf32 (RPL17-C18orf32 readthrough)
- PNISR (PNN interacting serine and arginine rich protein)
- ZNF292 (zinc finger protein 292)
- UBA6 (ubiquitin like modifier activating enzyme 6)
- TMF1 (TATA element modulatory factor 1)
- EREG (epiregulin)
- BRD2 (bromodomain containing 2)
- RPS7 (ribosomal protein S7)
- AKAP9 (A-kinase anchoring protein 9)
- TOP2A (DNA topoisomerase II alpha)
- HNRNPA1 (heterogeneous nuclear ribonucleoprotein A1)
- ANP32B (acidic nuclear phosphoprotein 32 family member B)
- AREG (amphiregulin)
- ACBD3 (acyl-CoA binding domain containing 3)
- P4HB (prolyl 4-hydroxylase subunit beta)
- FHIP1A (FHF complex subunit HOOK interacting protein 1A)
- PTBP3 (polypyrimidine tract binding protein 3)
- SETD5 (SET domain containing 5)
- RPS17 (ribosomal protein S17)
- PNN (pinin, desmosome associated protein)
- TMEM165 (transmembrane protein 165)
- FXR1 (FMR1 autosomal homolog 1)
- CCNL1 (cyclin L1)
- SRP54 (signal recognition particle 54)
- KMT2E (lysine methyltransferase 2E (inactive))
- WAC (WW domain containing adaptor with coiled-coil)
- MXI1 (MAX interactor 1, dimerization protein)
- TRA2A (transformer 2 alpha homolog)
- NUP58 (nucleoporin 58)
- RARS1 (arginyl-tRNA synthetase 1)
- CDK19 (cyclin dependent kinase 19)
- RBM39 (RNA binding motif protein 39)
- DDIT4 (DNA damage inducible transcript 4)
- NPM1 (nucleophosmin 1)
- UACA (uveal autoantigen with coiled-coil domains and ankyrin repeats)
- RPL23 (ribosomal protein L23)
- BNIP3L (BCL2 interacting protein 3 like)
- P4HA1 (prolyl 4-hydroxylase subunit alpha 1)
- SRRM2 (serine/arginine repetitive matrix 2)
- NRDC (nardilysin convertase)
- AKAP12 (A-kinase anchoring protein 12)
- SUCO (SUN domain containing ossification factor)
- HNRNPDL (heterogeneous nuclear ribonucleoprotein D like)
- HSP90AA1 (heat shock protein 90 alpha family class A member 1)
- MIER1 (MIER1 transcriptional regulator)
- PGM3 (phosphoglucomutase 3)
- RBPJ (recombination signal binding protein for immunoglobulin kappa J region)
- RACK1 (receptor for activated C kinase 1)
- RPL37A (ribosomal protein L37a)
- EIF4B (eukaryotic translation initiation factor 4B)
- RNMT (RNA guanine-7 methyltransferase)
- RTN4 (reticulon 4)
- KDM2A (lysine demethylase 2A)
- RSRC2 (arginine and serine rich coiled-coil 2)
- BNIP3 (BCL2 interacting protein 3)
- ARRDC3 (arrestin domain containing 3)
- SRSF11 (serine and arginine rich splicing factor 11)
- HELZ (helicase with zinc finger)
- VEGFA (vascular endothelial growth factor A)
- GOLGA2 (golgin A2)
- SET (SET nuclear proto-oncogene)
- BBX (BBX high mobility group box domain containing)
- MIS18BP1 (MIS18 binding protein 1)
- RPS3 (ribosomal protein S3)
- DENR (density regulated re-initiation and release factor)
- TPM3 (tropomyosin 3)
- PRRC2C (proline rich coiled-coil 2C)
- NACA (nascent polypeptide associated complex subunit alpha)
- SON (SON DNA and RNA binding protein)
- SRRM1 (serine and arginine repetitive matrix 1)
- YOD1 (YOD1 deubiquitinase)
- NKTR (natural killer cell triggering receptor)
- SMC4 (structural maintenance of chromosomes 4)
- PRKRIP1 (PRKR interacting protein 1)
- RIOK3 (RIO kinase 3)
- HILPDA (hypoxia inducible lipid droplet associated)
- PIK3C2A (phosphatidylinositol-4-phosphate 3-kinase catalytic subunit type 2 alpha)
- SSRP1 (structure specific recognition protein 1)
- H1-2 (H1.2 linker histone, cluster member)
- EGLN1 (egl-9 family hypoxia inducible factor 1)
- USP47 (ubiquitin specific peptidase 47)
- NCKAP1 (NCK associated protein 1)
- PTBP2 (polypyrimidine tract binding protein 2)
- CSNK1A1 (casein kinase 1 alpha 1)
- MLEC (malectin)
- RBM17 (RNA binding motif protein 17)
- FAM13A (family with sequence similarity 13 member A)
- VIM (vimentin)
- DSCAM (DS cell adhesion molecule)
- SLMAP (sarcolemma associated protein)

Decreased expression (100):
THSD4, CD55, EPS8, RPLP1, FLNB, LGR5, LMO7, MSI2, TPT1, SLCO1B3, RNF213, MYO1E, FAT1, TMSB10, PARP14, PTPRK, P3H2, PDE4D, MX1, HNRNPA2B1, RPL4, KRT18, GMDS, ACTN4, PTPRG,
SP100, PTPRR, ZC3HAV1, RIGI, PPP3CA, STAT1, RPL35A, PTPRB, SLCO1B3-SLCO1B7, MYOF, GAPDH, TBL1XR1, EZR, ANXA2, ACTG1, PKM, HNRNPH1, SLC7A11, CUX1, BACE2, PALLD, AOPEP, MYO1D, AHNAK, SPON1,
HDLBP, PLSCR1, VCL, LOC112694756, KLF5, KRT8, F3, CANX, ITGA6, SLC38A2, LPP, HSPA5, RPS24, TCF12, COBL, SERINC5, SHROOM3, MX2, CEMIP, RIMKLB, PATJ, DDX60L, AGAP1, SPINK13, FOXP1,
SLC12A2, PGK1, MTHFD1L, AKAP13, B4GALNT3, RAD51B, IFIH1, IARS1, PLAC8, IMMP2L, PIK3AP1, IQGAP2, TSPAN8, EXT1, TBC1D8, PCDHB16, RPL34, LAMB3, CCSER1, AHCYL2, WARS1, YWHAZ, TC2N, MPRIP, EXOC4
